Organism: Homo sapiens
Source: Enrichr library LINCS L1000 Chem Pert
Set type: genes differentially expressed after treatment with a drug or compound
Resource: https://clue.io/

Up-regulated or higher (76):
- LOXL1 (lysyl oxidase like 1)
- CDK2 (cyclin dependent kinase 2)
- CHRND (cholinergic receptor nicotinic delta subunit)
- TAPBPL (TAP binding protein like)
- FRS2 (fibroblast growth factor receptor substrate 2)
- C6orf47 (chromosome 6 open reading frame 47)
- MAN2B1 (mannosidase alpha class 2B member 1)
- CACYBP (calcyclin binding protein)
- CSNK1A1 (casein kinase 1 alpha 1)
- HBB (hemoglobin subunit beta)
- CFAP45 (cilia and flagella associated protein 45)
- TCTA (T cell leukemia translocation altered)
- MPP3 (MAGUK p55 scaffold protein 3)
- ABL1 (ABL proto-oncogene 1, non-receptor tyrosine kinase)
- PDLIM2 (PDZ and LIM domain 2)
- ARHGAP28 (Rho GTPase activating protein 28)
- ELP4 (elongator acetyltransferase complex subunit 4)
- CRISP1 (cysteine rich secretory protein 1)
- ATRAID (all-trans retinoic acid induced differentiation factor)
- BHLHE40 (basic helix-loop-helix family member e40)
- DBP (D-box binding PAR bZIP transcription factor)
- PLPBP (pyridoxal phosphate binding protein)
- CLPX (caseinolytic mitochondrial matrix peptidase chaperone subunit X)
- ACD (ACD shelterin complex subunit and telomerase recruitment factor)
- CLCN7 (Cl-/H+ antiporter 7)
- RPL39L (ribosomal protein L39 like)
- MSH6 (mutS homolog 6)
- PRAF2 (PRA1 domain family member 2)
- CDC20 (cell division cycle 20)
- AMZ2 (archaelysin family metallopeptidase 2)
- GNAT1 (G protein subunit alpha transducin 1)
- CACNA1G (calcium voltage-gated channel subunit alpha1 G)
- IFT81 (intraflagellar transport 81)
- CHRDL1 (chordin like 1)
- GHR (growth hormone receptor)
- CFI (complement factor I)
- HUS1 (HUS1 checkpoint clamp component)
- DKFZP434A062 (uncharacterized LOC26102)
- KNG1 (kininogen 1)
- NOTCH1 (notch receptor 1)
- CIZ1 (CDKN1A interacting zinc finger protein 1)
- ASAP3 (ArfGAP with SH3 domain, ankyrin repeat and PH domain 3)
- ASRGL1 (asparaginase and isoaspartyl peptidase 1)
- DSG2 (desmoglein 2)
- NAXD (NAD(P)HX dehydratase)
- CLTA (clathrin light chain A)
- DNAJC9 (DnaJ heat shock protein family (Hsp40) member C9)
- EPRS1 (glutamyl-prolyl-tRNA synthetase 1)
- IGHM (immunoglobulin heavy constant mu)
- GMNN (geminin DNA replication inhibitor)
- ADCY9 (adenylate cyclase 9)
- CDH3 (cadherin 3)
- ITGB5 (integrin subunit beta 5)
- ARHGAP12 (Rho GTPase activating protein 12)
- CHRNA2 (cholinergic receptor nicotinic alpha 2 subunit)
- EP400 (E1A binding protein p400)
- HDGFL3 (HDGF like 3)
- CDHR1 (cadherin related family member 1)
- API5 (apoptosis inhibitor 5)
- RELB (RELB proto-oncogene, NF-kB subunit)
- HDAC6 (histone deacetylase 6)
- CA4 (carbonic anhydrase 4)
- DLGAP4 (DLG associated protein 4)
- BATF (basic leucine zipper ATF-like transcription factor)
- KBTBD11 (kelch repeat and BTB domain containing 11)
- ULK2 (unc-51 like autophagy activating kinase 2)
- TRIM13 (tripartite motif containing 13)
- GNB5 (G protein subunit beta 5)
- CRK (CRK proto-oncogene, adaptor protein)
- GALNT10 (polypeptide N-acetylgalactosaminyltransferase 10)
- ATG13 (autophagy related 13)
- CA12 (carbonic anhydrase 12)
- TCF12 (transcription factor 12)
- CALM1 (calmodulin 1)
- CBFA2T2 (CBFA2/RUNX1 partner transcriptional co-repressor 2)
- DLGAP1 (DLG associated protein 1)

Down-regulated or lower (33):
ZNHIT6, ATG9A, ABCA5, SSBP2, RARB, AHSA1, CLDN7, AAK1, APOOL, CALU, NEU2, ADAM3A, CACNA1I, ZNF862, AGRN, ABHD2, TFDP1, ZNHIT2, NOX4, CCNF, ZNF79, DNTTIP2, NR3C1, EIF2S2, AHSG,
FMO2, NOX5, ZSCAN12, ZNF783, KAZALD1, SH3BP5, REX1BD, PMPCA

Gene set: CPC006 A549 24H-akti-1/2-9.1
